# MFSD13A

Organism: Homo sapiens
Source: Enrichr library LINCS L1000 CRISPR KO Consensus Sigs
Set type: genes differentially expressed after knockdown, knockout, mutation or overexpression of the named gene
Resource: https://maayanlab.cloud/sigcom-lincs/#/Download

Up-regulated or higher (246):
EDNRB, BCAS1, CADM1, KCNJ16, ELF1, TGFBR3, ZNF652, IFI44, ZNF611, LGALS3BP, CXCL12, MAGEA6, GRB7, RBM34, WFDC1, DHRS2, MX1, EDN3, EGR1, GAREM1, ADH1B, CD55, SYNGR3, IFI16, ADAM17,
BCAP31, FHL1, PHLDA1, CTSS, ZNF721, TRMT2B, CX3CR1, CDH3, BMP7, ANXA1, SRPX, TENT5A, MT1H, PTHLH, TAC1, OAS1, LRRN3, ASS1, PIP4K2C, PLCB4, OPHN1, SNX10, COG7, PDE8B, SCGB2A2,
AHR, HLA-F, PTK2, PPP1R9A, FXYD3, CEACAM5, IKBKE, FABP5, HMGCS2, GDF15, CNR1, RMND1, TRIM38, TRIM14, SCGB2A1, L1CAM, STK10, TUFT1, ERAP2, MTF2, MAGEA3, STAR, FGF13, FRY, PLA2G2A,
ALCAM, CEACAM7, IFI27, ARPC1B, FOSB, OPTN, PSAP, HBEGF, TACC1, GPX2, TSPAN1, KRT7, ADIRF, MT1G, CALB1, KLF2, GALNT7, CYP1A2, ATF3, MT1F, LY75, DDX21, CCN1, TCF7, EGR2,
OAS2, OAS3, GNA13, SLC6A14, AOX1, MAGEA12, FXYD5, HSPB8, DNAJC6, ATP8B4, ABCG2, TUBB2B, TNFSF10, NLGN4X, RNF128, GAP43, SERPINA5, LDB3, C7, AP1S1, SCD5, ISG15, PRR11, SOX10, PCSK1,
STS, PHLDA2, PHLDA3, COQ10B, MT1E, CHGB, NEFH, TCIM, NPIPB3, NEBL, TLE4, GPA33, HSPD1, PFDN4, ASAP1, EEF1A2, MAGI2, SP100, GTF2H3, GNAI1, RNF125, BHLHE41, HERC6, TRIM36, TRIM22,
PRUNE2, CXCL8, ARL14, LPL, MT1X, SSBP2, CTTN, FHL2, MX2, SP110, DCLK1, AQP3, IFIT1, EPB41L4B, TCTA, NTRK2, MS4A12, RND3, CYP4B1, PTPRN2, FABP4, PCDH9, LRRC37A3, ATP8B1, RIPK2,
MFAP3L, ATP10B, PADI2, PROM1, TPBG, RNASET2, ALDH5A1, NID1, CDH19, IFIT3, DLK1, AGTR1, FLRT3, BFAR, NCF2, SPP1, SLC2A1, IGF2BP3, MT1HL1, RET, SLC12A2, S100A10, GPRC5A, RSAD2, IFI44L,
DNAJA3, DOCK10, ZMAT3, CDKN1A, HOXB7, ARFGEF1, ITGA3, HEY1, MVP, DKK3, ZNF160, GYPC, PPARG, MKNK2, TGFBR2, DMD, FEZ1, ADAT1, GLIPR1, ABCA8, SYT1, PLP1, TPK1, FCGBP, TMEM255A,
AQP1, IFI6, AKAP12, MT2A, PTGER4, MCL1, KLF4, KLF6, LITAF, RTN2, TCN1, TIGAR, RGS1, CRYAB, S100P, TFF3, CHL1, HSP90AA1, CLIC5, CARD10, CA2

Down-regulated or lower (246):
EFHD1, DEAF1, RPA3, FASN, TCF15, NINJ2, CHI3L1, NBL1, PAPSS1, FADS2, MGAM, PGGHG, SLC7A8, CTSV, CREB1, HSPA2, CYP26B1, FLOT1, PTK7, INHBA, KLHDC3, IGFBP2, FBLN1, POLE2, RRAGA,
GLI3, EIF4A3, LTA4H, CRCT1, CST7, ZCCHC14, PRPF8, GUCY1B1, NUDT3, NSD2, EML3, MRPL12, CNN3, STMN1, PRRC2A, NSMF, TGFB3, TCEAL9, ANP32E, RERE, ALDH2, PPP1R3C, SRC, LTBP1, ELN,
ZDHHC6, WASF1, RNF167, IFT122, NUDT1, TBC1D16, NUSAP1, LRRC15, POLR2L, INSIG1, COL3A1, STK26, TRAPPC4, TNFRSF14, SPRED2, RHCG, GLO1, FUS, LIMD2, VKORC1, ATP11B, AKR7A2, ELOVL5, GP1BB, PRDX3,
SMARCA4, PRKCB, PTMS, NPEPL1, DLGAP4, LRBA, PPP3CB, SC5D, TMEM106C, UBL3, GLUL, FLG, KANK2, CRY1, UBE2M, UAP1, ARPC1A, ASPN, PTK2B, DDAH1, GNG10, TPSAB1, STXBP2, SMYD3, BCAM,
G0S2, ACSL4, NMU, CDH11, TEX30, GADD45GIP1, CBX6, PTGES2, GRK2, FXYD2, CDKN3, TTC3, FADS1, COL1A2, MCM6, RAB13, NPY, CRNN, AEBP1, THAP11, CTNNAL1, LSS, APOA4, LRIG1, COMP,
ACTL6A, LTF, CALML3, TRIM28, ALDH1A2, GNA11, TBCD, TARDBP, GNB2, MMP9, ZSCAN18, SPON2, PCOLCE, NVL, NAXD, ARMC8, GUCY1A1, TNK2, MMP11, RARRES2, CRLF1, IPO9, POGZ, DLGAP5, DBP,
COL16A1, SERPINF1, DEGS1, ZNF395, CHIC2, ZDHHC4, DDX39A, RCN3, FOXK2, SLURP1, KIF20A, ATP13A3, DOHH, MZB1, PFKM, CKB, MBP, TPSB2, CXCL13, BGN, RETN, SMCO4, IMPA2, CA12, C2,
PFKL, ZBTB18, MORN1, FCGRT, LGALS2, NISCH, IL1R1, APMAP, RASA1, AMDHD2, INTS6, RCHY1, KRT16, IDH2, DGCR2, OTUD3, LSM2, STEAP1, CENPM, IGHMBP2, PLPP3, VCAM1, PRUNE1, CHMP6, GJA1,
ARL8B, THOC6, LOXL1, COL5A1, NFIC, SUCLG1, TM7SF2, PRPF4, MMP14, HMGB2, AR, TECR, CDK1, TSPAN4, CLGN, KHK, MMP1, ZNF205, JCHAIN, SIRT3, PTP4A3, AKR7A3, PEPD, ECI2, SLC37A4,
EMP3, ALDH7A1, MEIS1, SKP2, MIOS, RACGAP1, SPRY1, ESPL1, ITGAE, CCDC85B, NPLOC4, DCK, SMAD1, TMPRSS3, DVL1, CXCL9, BIRC5, RPS5, IGFBP1, APPL1, RXRA
